K562 AICAR 10UM 24H
Homo sapiens, Enrichr library Sciplex Drug Perturbation Signatures 2025

Set type: genes differentially expressed after treatment with a drug or compound
Resource: https://jaspar.elixir.no/

Up-regulated or higher (500):
ABCC5, ABCF2, ABI2, ACAP2, ACOT9, ACSL3, ACTG1, ACTN1, ACTN4, ADGRV1, ADI1, ADNP, AFDN, AIG1, AKAP11, AKAP12, AKAP9, ANK1, ANK3, ANKIB1, ANKRD27, ANO6, ANTXR2, ANXA11, ANXA4,
ANXA5, APLP2, ARFGAP2, ARHGAP18, ARHGAP6, ARHGEF6, ARID2, ARID3A, ARIH1, ARL15, ASH1L, ASH2L, ASPH, ASXL2, ATF6, ATG5, ATM, ATP1B3, ATP2B1, ATP6V0A1, ATP6V1H, ATXN7L1, BACH2, BAZ1B, BAZ2A,
BLVRB, BMP2K, BOP1, BPTF, BRD4, BRWD3, BTAF1, BTBD9, CA12, CABIN1, CALM1, CAMK2G, CAMKMT, CAP1, CAPZB, CARS1, CBFB, CBX5, CCNI, CCT3, CDC45, CDC50A, CEMIP2, CEP162, CFAP70,
CHAF1A, CHCHD3, CHD4, CHLSN, CHML, CLASP2, CLIC1, CLIP2, CLSPN, CMC1, CMC2, CMIP, CNOT7, CNST, CNTNAP2, COLGALT2, COPA, COPG2, COQ8B, COX4I1, COX6B1, COX8A, CPED1, CPPED1, CRADD,
CRK, CSNK2A2, DCAF6, DCP1A, DDX17, DENND1A, DENND4A, DENND4C, DENND5A, DEPDC1B, DHDDS, DIPK1A, DMD, DMTF1, DNAH14, DNAJC9, DOCK8, DYNC2I1, EEA1, EEF2, EGLN1, EHBP1, EIF2AK2, EIF3K, EIF3M,
EIF4ENIF1, EIF4G1, EIF5AL1, EIF5B, ELF2, ENO1, ENPP3, EP300, ESYT1, ETV5, EXOC4, EXOC6, EXOSC10, FAF1, FAM120B, FAM135A, FAM168B, FAM53C, FANCA, FANCL, FASN, FAXDC2, FBXL13, FGD6, FLNA,
FLNB, FNBP1, FNDC3B, FNIP2, FOXJ3, FOXP1, FTL, FUS, FYCO1, GALNT15, GBE1, GINS4, GIPR, GLB1, GOLGA2, GOLGB1, GOLIM4, GOLPH3L, GOLT1A, GON4L, GOSR1, GPCPD1, GSTK1, GULP1, H2AZ1,
H2BC15, HABP4, HBG1, HDAC4, HEATR5A, HECTD1, HERC2, HERPUD1, HIC2, HLCS, HMGB1, HMGCS1, HMGN1, HMOX2, HNRNPA1, HNRNPK, HNRNPUL1, HOOK3, HPCAL1, HSP90AA1, HUWE1, IGF2BP1, IKZF4, INSIG1, IST1,
ITGB1, JMJD1C, KARS1, KAT6B, KATNIP, KCNH2, KDELR1, KDM2B, KEAP1, KHSRP, KIAA0586, KIAA1958, KIF13A, KIF13B, KLHDC10, KMT2A, KMT2B, LARP4, LDAH, LDLRAD3, LIMS1, LNX1, LOC112694756, LONRF2, LOXL2,
LRIF1, LRRC8B, LRRFIP2, LSR, LTAP1, LTBP1, LTN1, LYSMD3, MACF1, MAD1L1, MAML2, MAP3K14, MAPK6, MAPKAPK2, MARCHF3, MELK, MGAT5, MICAL2, MLH1, MMAB, MMADHC, MOB3B, MON2, MPHOSPH10, MRE11,
MRPS34, MRTO4, MSN, MTDH, MTHFD1L, MTM1, MTMR9, MTR, MYO16, MYO1D, MZT2A, NACA, NAV1, NCAPD3, NCAPH, NDUFV3, NEBL, NECTIN2, NEDD4, NEMF, NF1, NFATC2IP, NGLY1, NIPSNAP1, NKTR,
NME7, NOSTRIN, NR2C2, NSMCE1, NUCB2, NUCKS1, NUFIP2, NUP62, OAZ1, OGFOD1, OSBPL9, OXSR1, P2RX1, P4HA1, PARD3B, PARG, PCF11, PCGF5, PCGF6, PCSK6, PDGFB, PDIA3, PDIA6, PDLIM5, PELP1,
PGRMC2, PHB2, PHF12, PHF14, PHTF2, PI4KA, PIK3CB, PLA2G12A, PLEKHA2, PLOD3, POC1B, POLE, POLK, PPHLN1, PPM1E, PPP1R12A, PPP1R12B, PPP3CB, PRAME, PRKACB, PRKCA, PRKCI, PRKCSH, PRKRIP1, PROC,
PRPF38A, PSMD5, PTH2R, PTPN1, PTPRA, PUM2, PYDC1, QPRT, RAB31, RAB7A, RABGAP1L, RAC2, RALA, RANBP2, RAP1B, RASSF3, RBM15, RBM28, RBMX, RCAN2, RELN, REV3L, RFC2, RFWD3, RHBDD1,
RHOBTB3, RICTOR, RLF, RNF138, RNF19A, RNF213, RNF216, RNPEP, RPL18, RPL28, RPL32, RPL5, RPL7L1, RPN1, RPS14, RPS17, RPS18, RPS28, RPS6KA3, RSF1, RUNX1, S100A13, SASS6, SBNO1, SCAND3,
SCG3, SCLT1, SEC16A, SEC31A, SEC61A1, SEC63, SELENOI, SENP6, SENP7, SERPINB9, SESN2, SET, SETD2, SFMBT2, SH3GL1, SHLD2, SLC11A2, SLC1A5, SLC25A37, SLC2A3, SLC36A4, SLC38A1, SLC38A10, SLC38A2, SLC38A5,
SLC7A11, SLC7A5, SMARCC1, SMC4, SMIM44, SMURF2, SMYD3, SNX27, SNX29, SOD2, SON, SORCS1, SPG7, SPIRE1, SPPL2A, SPRED2, SPTBN1, SQLE, ST3GAL2, ST6GAL1, ST7L, STAT3, STAU2, STMN1, STX8,
STXBP5, STYXL1, SUPT3H, SYAP1, SYNGAP1, SYNRG, TALDO1, TAOK3, TBL1X, TCF7L2, TEX10, TFRC, THOC2, THUMPD2, TLE5, TMBIM6, TMCO1, TMEM117, TMEM144, TMEM165, TMEM273, TMOD3, TMSB10, TNFAIP8, TNFRSF1B,
TNKS, TNNT1, TNRC18, TOMM20, TOX4, TP53BP2, TRIB3, TRIM33, TRIM56, TRMT2B, TUBB, TXNDC12, TXNRD2, TYW3, UBC, UBE2B, UBE2D3, UBE2E1, UBE2K, USP47, USP8, USP9X, VCL, VCP, VEZT,
VIM, VKORC1L1, VPS13C, VTI1A, VWA8, WARS1, WDR4, WRN, WWOX, XIAP, XPO1, XPOT, XPR1, YARS1, YIF1B, YWHAE, ZC3HAV1, ZCCHC10, ZFC3H1, ZMYM4, ZNF346, ZNF518A, ZNF678, ZNF770, ZNHIT6

Down-regulated or lower (497):
ABCF1, ABHD5, ABL1, ABL2, ACACA, ACBD3, ACBD6, ACTR2, ADAMTS3, ADGRE2, AFF4, AGAP1, AGO3, AGPS, AK1, AKAP8, AKR1A1, ALG8, ANKRD17, ANP32B, AP3B1, APTX, ARAP1, ARB2A, ARHGAP11B,
ARID1B, ASCC3, ATG7, ATP13A3, ATP5MC3, AVL9, B4GALT5, BABAM2, BAZ1A, BAZ2B, BICD1, BIRC6, BLTP3B, BOLA3, BRAF, BRCA1, BRI3BP, BRIP1, BTBD7, BTRC, CAB39, CALN1, CALU, CAMTA1, CAPNS1,
CAPRIN1, CBFA2T2, CCDC12, CCDC137, CCDC47, CCNA2, CDC14A, CDC25C, CDC42SE2, CDK8, CENPC, CEP152, CEP350, CERS6, CFAP20DC, CHD1, CHD9, CHST11, CKAP5, CLTC, CNIH3, CNIH4, CNOT10, COASY, COG5,
COP1, CR1L, CSE1L, CSPP1, CTBP2, CUL1, CUL3, DCAF10, DDX39B, DDX46, DENND1B, DENR, DEPDC5, DGCR8, DIAPH1, DLGAP3, DNAJB6, DNAJC11, DNAJC2, DNAJC5, DOCK11, DPM1, DSCAM, DYNC1H1, ECE1,
ECHDC1, ECT2, EEF1D, EEF2K, EGFL7, EIF4G3, EMSY, ENOSF1, EPB41, EPRS1, EPS15, EVI5, EYA3, EZH1, EZH2, EZR, F8, FAF2, FAM168A, FAM193A, FAM222B, FAU, FBXO28, FBXW11, FER,
FHIT, FKBP5, FLT1, FOSL1, FOXK2, FTO, GAB2, GABRE, GAPDH, GATAD2B, GGA2, GLYR1, GMPR, GNAQ, GNAS, GNPDA1, GOLGA4, GPBP1L1, GPC5, GPHN, GPR107, GPSM2, GRB2, GRIN2D, GSE1,
GSK3B, GSPT1, GTF2H1, H2AC6, HBG2, HBS1L, HDAC8, HECTD4, HIBCH, HIP1, HIRA, HMBOX1, HMGCR, HNRNPF, HNRNPLL, HNRNPR, HNRNPU, HSF1, HSP90B1, HSPA5, HSPA9, HSPH1, ICE1, IDE, IGF2BP2,
IGF2BP3, ILRUN, IMMP2L, INO80, INO80D, INTS10, IPO7, ITGB1BP1, ITPR1, KANSL1, KATNA1, KAZN, KBTBD2, KCTD11, KDM2A, KDM3B, KDM6A, KHDC4, KIAA0319L, KIF14, KIF20B, KIF21A, KIF2C, KIF4A, KLHDC4,
KNL1, KNTC1, KRT19, KRT8, LARP4B, LCOR, LIMD1, LMBR1, LPIN1, LRIG1, LTBP4, LYN, MACROD1, MAPK1, MARCHF6, MARK3, MARK4, MAST2, MBD4, MBNL1, MCF2L2, MCPH1, MDN1, MED12, MED13,
MED13L, MEF2C, MEIS2, MIB1, MICU1, MKLN1, MLH3, MLLT10, MLXIP, MRPL13, MRPS27, MRTFA, MTCL1, MTCL2, MTMR3, MUSK, MYB, MYCBP2, MZT2B, NALF1, NBAS, NCALD, NCAM2, NCAPD2, NCAPG,
NCBP1, NCKAP1, NCOA2, NCOA3, NCR3LG1, NDC1, NDFIP1, NDUFS4, NDUFV1, NEK7, NFAT5, NFATC3, NFIA, NFYC, NIPA1, NLN, NMU, NOL4L, NOP58, NR2C1, NR6A1, NRDC, NSMCE2, NUDCD3, NUMB,
NUP160, NUP210, NUP214, OSBPL3, OTUD7B, PAN3, PANK3, PARK7, PCDH9, PCDHB16, PDCD11, PDE3B, PDE7A, PDSS2, PFKFB3, PHF20, PHF21A, PIAS1, PIF1, PIK3R4, PIP4K2A, PKIB, PKN2, PKP4, PLCB1,
PLEKHB2, PLIN4, POLR1A, POM121, POM121C, POU2F1, PPA1, PPARGC1B, PPFIA1, PPM1F, PPM1G, PPP2R5C, PPP2R5E, PPP4R1, PPP6R3, PRDM10, PRELID2, PRKAR2B, PRKDC, PRMT3, PRPF40A, PRR16, PSMA3, PSMB1, PSMD1,
PSMD14, PTGES2, PTK2, PTMA, PTPN7, PUM1, QRICH1, RAB11FIP1, RAB22A, RABEPK, RAD18, RAP1GDS1, RAPGEF2, RB1, RBM19, RBM26, RBM33, RBM6, RC3H1, RC3H2, RCC1, RCOR1, RDH11, RDH13, RFX7,
RHOT1, RIOK3, RIPK1, RNASE3, RNF157, RNF24, RORA, RPL22, RPL30, RPL6, RPLP0, RPLP2, RPS2, RPS3, RPS5, RPS6KC1, RRM1, RSU1, RTN3, S100PBP, SACK1D, SAE1, SAMD8, SASH1, SATB2,
SCAF8, SCAMP2, SCARB1, SCMH1, SEC24B, SETD3, SETX, SF3B3, SFXN1, SGMS1, SIK3, SKIC8, SLC10A7, SLC16A1, SLC19A1, SLC20A2, SLC25A1, SLC25A16, SLC25A2, SLC25A21, SLC25A33, SLC30A7, SLC31A1, SLC38A6, SLC6A6,
SLTM, SMAD3, SMAP1, SMG6, SND1, SNRNP40, SNX9, SPATS2, SPRED1, SREBF2, SRPK2, SSBP1, SSR1, ST3GAL3, ST8SIA6, STARD4, STEAP1B, STIM2, STIP1, STRBP, SUCLG1, SUCLG2, SUGP2, SUMF2, SUPT6H,
SYTL2, SZRD1, TBC1D14, TBC1D5, TET1, TEX15, TEX2, TFCP2, TFDP2, TFR2, THEM4, TIAM2, TLK1, TMEM131L, TMEM135, TMEM50B, TMEM63B, TNIK, TNPO2, TNPO3, TOMM70, TPST2, TRAP1, TRAPPC10, TSLIG1,
TTBK2, TTC1, TTC28, TTLL10, TUBD1, TYK2, TYW1, UBAP2, UBE2D2, UBE2H, UBE2L3, UBE4A, UBR2, USP15, USP32, USP34, USP39, USP48, USP49, UVRAG, VDAC2, VDAC3, VEGFB, WAC, WAPL,
WASF2, WDFY2, WDR27, WDR33, WNK1, XPO5, XRCC6, YTHDC2, YWHAG, ZBTB35, ZC3HC1, ZCCHC2, ZCCHC7, ZDHHC14, ZDHHC3, ZDHHC5, ZEB2, ZFPM2, ZMYND8, ZNF106, ZNF207, ZNF398
